Allopurinol-175 mg/kg in Corn Oil-Rat-Kidney-5d
Rattus norvegicus, Enrichr library DrugMatrix

Set type: genes differentially expressed in rat or human cells and tissues after a compound
Resource: https://ntp.niehs.nih.gov/drugmatrix/

Up-regulated or higher (305):
Maged2 Psme1 Tcp1 Smtnl2 Psme2 Rps11 Ldhal1 Ddx27 Adamts1 Col6a3 Akt1 Rraga Rnaset2 Son Shfl Taldo1 Tmem14c Plod2 Nedd8 Eln Myadm Csrp1 Ctla2a Gda Selenow
Cnp Lgals3bp Havcr1 Clns1a Lgals3 Triobp Osbpl9 Rhog Hck Serpina3n Babam2 Aif1 Prdx2 Col4a1 Tob2 Phlda3 RGD1564906 Jak3 Nap1l4 Plbd2 Itpa Tubb5 Laptm4b Apoe Cln6
Eef2 Rtl8a Psma4 Enc1 Apeh Fmo5 Skap2 Vps25 Col5a1 Epcam Sdcbp Rps3a Rpl10a Hmgn3 Copz2 Wfdc2 Rhoc Npm1 Cdhr5 Emc10 Hspbp1 Isyna1 Rcn3 Tollip Nedd4
RGD1563521 Rpl39 Anxa1 Hmgn1 Gstp1 Anxa5 Hip1r Tgm2 S100a9 Tprg1l Ip6k1 Scamp4 Stmn1 Eif2s1 Flna Sf3b2 Ldha Dcn Med1 Tmem223 Etf1 Rexo2 Ola1 Zfp219 Plcg1
Chd4 Npc2 Cox5a Cdkn2c Tpm2 Psmd3 Gpx2 Dync1li2 Cxcl16 Macroh2a1 Septin4 C1qb Sec11a Scarb1 Ctsd Psmb7 Timm13 Hspa8 Fads1 Psmd4 Plat C1qa Rdh10 Atrnl1 Tyrobp
Tnfrsf12a Dnpep Bsg Sptlc1 Hexa Lig1 Adora3 Tubb4b Rpl23 Ctsl Tmem176a Calm3 Pigu Col6a1 Cnppd1 Slpi Zdhhc16 Cavin3 Rpl21 Cops4 Ywhah Nsun2 Nme1 Acyp1 Psmd2
Tspan3 Atp1b1 Diaph1 Rarres2 Serping1 Agrn Tes Usp3 C1qbp Cdipt Kdelr1 Adam15 Ipo7 Pitpnb Col18a1 Gnb1 Rps10 Tmem252 RGD1561181 Snn Psmb10 Psmc2 Tuba1b Tnc Gars1
Psmb3 Ccl6 Rab11a Mbd3 Tle5 Capg Khdc4 Mrpl28 Arl8a Clec4a3 Psmd5 Myh9 Hnrnpm Rps19 Pgam1 Ncln Jup C1qc Nlgn2 Ssr2 Rbbp7 Lamp1 Psmc5 Prc1 Gpat4
S100a16 Tagln Psmc4 Stat3 Mmp2 Nek6 Glul Plac8 Anapc2 Cx3cl1 Sgta Eif4e2 Tmed7 Rnpep Wipf1 Rps6 Lcn2 Mgp Copz1 Arhgdib Tns1 Actl6a Puf60 Mrps12 Pnrc2
Eif4a1 Rpl10 Rab11fip5 Pttg1ip Fkbp1a Pfdn1 Tagln2 Eif5 Rbm8a Ccdc80 Rbmx Use1 Snrpel1 Rps15 Nop53 Tmem50a Mmp11 Vdac2 Naxe Dcakd Gpnmb Fam98a Sparc Jun Rin2
Tmem256 Mat2b Tsen34 Fbxw5 Rpl12 Gstt3 Hk1 Serpina10 Spp1 Med25 Gpx8 Tln1 Vim Banf1 Ntmt1 Ap2m1 Rps20 S100a4 Loxl1 Pmvk Bex3 Mgst1 Ltbp4 Zfp469 Cd74
Urod RT1-Da Rnps1 Fbl Furin Slc34a2 Cp Phldb1 Usp5 Arap1 Rab17 Ddc Cfl1 Pcolce Clcnka Rps17 Fblim1 Cd14 Dpp7 Eif3g Pmp22 Cubn Chkb Trim28 Rack1
Exosc4 Clu Lad1 Tmed9 Cuta

Down-regulated or lower (295):
Marchf6, Msrb1, Scp2, Prlr, Cd63, Slc22a5, Acadm, Dcxr, Dio1, Tm9sf2, Amfr, Gbe1, Cox7b, Timm23, Pck1, Fxyd2, Upb1, Gdi2, Srsf5, Sod1, Cycs, Atp5pb, Nat8f3, Slc22a12, Aldh6a1,
Nlrp6, Eps8l2, Kank1, Gclm, Ciapin1, Hmga2, Slc7a12, Bach1, Map4k3, Pgrmc1, Atp5mc1, Hibadh, Etfb, Pts, Ak4, Cth, Hadhb, Cisd1, Glod5, Cltrn, Kgd4, Amacr, Comt, Gclc, Sostdc1,
Slco1a1, Fmo1, Sypl1, Park7, Ldhd, Thnsl2, Scnm1, Psat1, Mdh2, Slc38a2, Eci3, Acaa1b, Hspe1, Slc7a9, Ethe1, Tatdn2, Ndufv2, Mpc1, Id2, Pdk2, Ndrg1, Rps8, Uqcrh, Atp5f1d, Rab5if,
Pecr, Suclg1, Acy1, Ccni, Clp1, Bkgd, Sephs2, Bpnt1, Rab11b, Chpt1, Cxcl12, Acat1, Egf, Smad5, Cndp1, Bdh2, Nme2, Gucy1b2, Ciao2a, Dpp4, Cyp2e1, Spp2, Tpt1, Dram2, Coa5,
Fahd1, Pdia3, Arid2, Tgoln2, Dnaja2, Sert1, Prph, Lrp2, Acaa2, Hadh, Rnf5, Acly, G0s2, Nudt4, Ndufb11, Atp5f1a, Klk1b3, Vegfa, Ppp1cc, Stmp1, Gadd45a, Sult1c2a, Nnt, Anpep, G6pc1,
Galm, Ndufa3, Slc25a30, Enpep, Abhd14a, Acss2, Ugp2, Hnmt, Acsm2, Galnt11, Dao, LOC103690178, Defb1, Lamp2, Pah, Atp6v1c1, Slc37a4, Cryab, Pcca, Agxt2, Cmpk1, Fn3k, Abhd17c, Rbpms2, Aadat,
Abhd14b, Fah, Dstn, Atp5f1c, Slco1a8, Slc4a4, Hacl1, Selenop, Echs1, Pdcd6ip, Acadl, Fh, Aifm1, LOC690109, Hspa5, Idh3g, Khk, Plekhb2, Kcna2, UGT1A6, Hsbp1, Acox1, Prss8, Ndfip1, Ppp1r1a,
Calb1, Hoga1, Haao, Mrpl53, Herpud1, Degs1, Tmbim6, Cltc, Ei24, Phpt1, Scoc, Ubl3, Gabarap, Umod, Sesn1, Clta, RGD1565889, Rpl6, Cdc50a, Slc38a3, Grhpr, Gsta3, Iah1, Adhfe1, Pgk1,
Itm2c, Esd, Plpbp, Dusp7, Slc25a10, Nit1, Snw1, Pnp, Sdhd, Gatm, Ncbp1, Ndufb10, Akr7a3, Atp6v1a, Tff3, Osgin1, Pcbp1, Palm2akap2, Gamt, Tmem183a, Clcn1, Cstb, Pgap6, Popdc2, Slc6a18,
Dgkg, Auh, Dhtkd1, Atp6ap2, Etnk1, Vps29, Ndufs2, Cmbl, Pabir1, Tmem205, Arf4, Fbp1, Canx, Cyb5a, Cdo1, Mcee, Pyroxd2, Cpeb4, Jagn1, Akr1a1, Fmo3, Ca2, Pth2r, Slc3a1, Ddx6,
Gc, Ces1c, Lactb2, Mif, Bckdhb, Ldhb, Pxmp4, Rida, Cryz, LOC494529, Apcs, Bri3, LOC302085, Dmgdh, Txn1, Slc25a3, Tmlhe, Lrpap1, Slc22a2, Rnasek, Atp5mc2, Apoo, Igfbp5, Mrpl41, Ak3,
Mccc1, Prodh2, Mrps35, Gpx3, Igsf11, Clpx, Atp5po, Nit2, Ndufb5, Lypla1, Chd1l, Zfp36l1, Slc27a2, Aspa, Hao2, Kiaa1191, Rab29, Pacc1, Uqcrc2, Pxmp2
